Organism: Homo sapiens
Source: Enrichr library LINCS L1000 Chem Pert
Set type: genes differentially expressed after treatment with a drug or compound
Resource: https://clue.io/

Up-regulated or higher (159):
ABR, ABRAXAS2, ACOX3, ACTN2, AHCYL2, AKR1C2, ALAD, ALAS1, ALDH7A1, ALDOB, ANGEL2, ANKRA2, ANXA11, AP1S1, APOE, AQP4, ARHGAP11A, ARHGAP28, ARHGAP35, ARHGAP6, ARL4C, ATP6V0A2, BBIP1, BEX4, BIRC2,
BNIP3, BTF3P11, CA12, CA5BP1, CACNA1D, CACNA1F, CALCRL, CASQ2, CCDC144A, CCKBR, CCNA1, CCNA2, CD163, CD1B, CD2BP2, CD80, CDKN2A, CDS2, CEP72, CHMP4A, CHRDL1, CLASP2, CLEC16A, CNOT8, COCH,
COL18A1, COL1A1, COLGALT2, COPS7B, COPS8, CREG1, CRH, CRISP1, CTBP1, CYP2A7, CYP2E1, DAPK1, DCLK1, DDX52, DGCR8, DHRS12, DHX15, DKK3, DMTN, DNAH3, DNASE1L3, DNMT3L, DR1, DST, EIF2D,
ELK1, ELP4, EPB41L1, EXOG, F7, FAH, FAM182B, FBN1, FBXO24, FEN1, FGF7, FKBP6, FOSL2, FRS2, GABRA6, GADD45A, GAPDH, GHR, GNAI2, GNAI3, GNAQ, GOLGA1, GP6, GTF2H3, GULP1,
H2AX, HFE, HLA-C, HNRNPH2, HOMER3, HS2ST1, HSP90AA1, HSPH1, HTR5A, IGHM, IL22RA1, ITSN1, JUND, KAZN, KRT10, LAP3, LHFPL6, LSM14A, MAP3K4, MCOLN1, MELK, MPIG6B, NFIB, NOLC1, NOTCH1,
NPEPL1, NPY, NT5C, NUDCD3, P4HTM, PAGR1, PIMREG, PLS1, POGLUT2, PRKCQ, PTGES, RAB3GAP2, RADX, RASA1, REEP4, RETREG2, REX1BD, RNH1, SLC17A7, SNX6, TAF7L, TAF9B, TEDC2, VCAM1, WNT7A,
WSB2, XK, ZNF586, ZNF783, ZNF821, ZNF83, ZNF862, ZNF91, ZNHIT2

Down-regulated or lower (153):
AASDHPPT, ACTR2, ACTR5, ADAM11, ADM, AHSP, AIMP2, AKT3, ALDH1L1, ALX3, AMACR, ANKRD12, APBB2, AQP8, ARHGAP25, ARHGEF17, ARHGEF7, ARID5B, ARL4C, ASGR1, ASMT, ATP6V0E2, ATP6V1C1, B3GALT1, BAHCC1,
BCR, BHLHE40, BIN1, BLK, BMP4, BNC2, C11ORF48, CACNA1I, CACNG2, CALY, CASKIN2, CBX3, CCL5, CD207, CD81, CDC14B, CDHR1, CDK5RAP3, CDKN1C, CDV3, CDX1, CEP76, CHD3, CISD1, CLN3,
CLN8, COA1, COG2, COX5B, CRB1, CROCC, CROCCP3, CTNND1, CTNS, CTRL, CYP1A1, CYTH1, DAXX, DDX3X, DDX43, DMAC2L, DNAI2, DNAJC4, DNAJC6, DPH5, DSP, EHMT1, EIF1AX, ELK4, EP300,
ERAP1, ERGIC3, ERLIN1, EYA2, FAIM, FAM120A, FAM149B1, FBN1, FBXO11, FDFT1, FGA, FHL2, FOXI1, FPGT, FTSJ1, GAL, GAPDH, GDF5, GNPDA1, GPAA1, GPR137, H2AC8, H3C8, HFE, HLA-DMA,
HNRNPA3P1, ITCH, JMJD6, JPT2, KCND3, KLF15, KYAT3, LINC01565, LIPA, LOC1720, LOC389906, LYRM1, MAPKAPK2, METRN, METTL4, MISP, MST1R, MTCL1, NIPSNAP1, NMT1, NOC2L, NOSIP, NUS1P3, NUSAP1, OPLAH,
PCM1, PHKB, PRDX6, PRKAR1B, PRR15L, PSPH, PUS7L, RAC2, RAP1GAP, RECK, RFX5, RPAP1, RPL28, SATB1, SESN1, SGF29, SH3BP5, SLC25A16, SMNDC1, SNHG20, TMCO1, TSKU, TSPAN4, TUBB6, USP14,
VPS72, XBP1, ZNF232

Set: CPC006 A549 6H-vorinostat-10.0
